MGS530 Human male vast lat old age84y v young age21y GSE28422
Homo sapiens, Enrichr library SysMyo Muscle Gene Sets

Study: GSE28422
Set type: genes differentially expressed in disease samples or models against controls
Resource: http://sys-myo.rhcloud.com/

Down-regulated or lower (6):
DAAM2 DMRT2 EBF3 FRMPD1 MLEC NDRG4
